Gene set: LJP006 BT20 24H-BMS-345541-10
Species: Homo sapiens
Database: Enrichr library LINCS L1000 Chem Pert
Set type: genes differentially expressed after treatment with a drug or compound
Resource: https://clue.io/

Up-regulated or higher (206):
FOXJ3, CXCL1, ANKHD1, TXNL4B, FRS2, MSX1, AKIRIN1, DKC1, CDC25A, MOAP1, NUP58, TTR, B3GNT2, NTRK2, LYZ, RBM25, LCN2, ELANE, SERPINA1, HOXA10, IP6K2, MAZ, RAE1, CDCA4, NUP98,
WAC, RAB2A, PITPNC1, ARAP2, MAP2, USP12, MTPAP, USP7, PPM1D, KAT6A, MSH6, NPIPB3, MT1E, LBR, ENPP2, MED17, CCL19, RGCC, KDM3A, USP36, EED, XIST, DPT, ATP1B1, FEM1B,
NAP1L2, SFPQ, RBM39, ETS2, NCK1, CXCL13, CD177, SLC6A8, CD99, SDC2, AGO2, LPAR6, DEFA4, SFN, SCML1, HSP90B1, TFB2M, RYBP, OSER1, TMEM70, SATB2, MMP9, FBXO11, RNF138, CXCL14,
PTN, C1orf115, HIC2, GLUL, CXCL8, G0S2, SST, TSPAN7, RHOA, PMAIP1, IFI27, KLF10, JMJD1C, HLA-DQA1, DNTT, MEX3C, PDE2A, PRRC2C, FABP5, IGLL1, JAG1, MAP2K3, BCL2A1, CTTN, CPE,
FBXO7, CD52, CHI3L1, NUP153, AKAP8L, GCLC, A2M, GSPT1, FUT4, COL6A2, CD59, AMD1, PSAP, ARG1, STK17B, WT1, ZNF394, PRNP, WDR47, TP53BP2, ODC1, CSRP2, CDC42, SPARCL1, SELENOP,
STXBP6, GTPBP4, TUBB2A, RMND5A, ORM1, BCL6, MKRN1, CYP51A1, OGA, MME, STK17A, CTSG, LRP12, WWP1, LAMP1, GPC3, CLEC11A, EZH2, CALD1, GGH, IFRD1, TXNIP, YTHDF1, PLEKHF2, SELENBP1,
KRT6B, DUSP2, SKP1, ZNF91, ATP6V0B, SERPINF1, SON, ATP2B1, YRDC, PER2, IKZF5, AZU1, CST3, DDHD2, EGR1, BTG3, PTHLH, AKAP8, PSMD12, MMP10, ARPP19, BRD2, COL6A1, ZBTB10, DNTTIP2,
NFIL3, SLC35F2, NPTX2, APLP2, NOLC1, NDUFC2, THAP12, FASTKD5, RSRC2, SNRK, RNMT, ACKR1, PEG3, MAFB, PLEKHB2, RLF, AQP1, TEX10, IDI1, GPNMB, ALB, SMAD7, HNRNPD, CSTA, HDAC2,
PPBP, CEACAM8, SPON1, BEX1, CCL20, HSP90AB1

Down-regulated or lower (116):
NAGK, GPRC5A, COA3, EPB41L4B, FXYD5, TPD52L1, TP53I3, NT5E, TOP2A, CDK4, PSCA, POP4, CRYBG1, USO1, TIMM9, FZD7, ITGA3, KIF20A, RARRES1, AMIGO2, TPM1, FHL2, SLPI, NOSIP, TP53,
FGFR2, MYL6B, TYMS, MBNL2, KRT18, LXN, PCMT1, MYOF, MGP, LAPTM4B, VIM, RBPMS, KRT7, CDC25B, SERPINE2, CMAHP, MAP3K5, PROM1, POP5, TFPI2, BASP1, TRIM14, GALE, GALNT7, ERBB2,
MSRB1, TPM2, CDH3, TRIM2, MAN1C1, EGFR, PLAAT3, TOM1L1, TIMM17B, MID1, FNDC3B, S100A11, HOXC6, IGFBP4, ABCC3, EFEMP1, SEL1L3, ADGRG6, ALCAM, DUSP5, PLAC8, MET, DAPK1, DOCK9, ORAI3,
MICALL1, KIF14, DPYSL2, PLS3, DUSP3, MAL, TUBB6, MRPL12, MANSC1, COQ9, NMI, RAB31, BEX3, IGSF3, HEG1, MTO1, TRIM16, TOX3, OXLD1, KAZN, TSPYL5, SLC2A10, ASCC3, SMC4, PLCB4,
CLIC3, PDE6D, SLC38A1, NFIB, ERGIC2, IGFBP6, LAMA4, MAP7, MTUS1, NAV2, AOPEP, CEP55, CCND1, CD24, TRIP6, BHLHE41
